Set: ALOX5AP
Organism: Homo sapiens
Source: Harmonizome dataset LINCS L1000 CMAP CRISPR Knockout Consensus Signatures
Set type: gene perturbation
Association: gene-gene associations by differential expression of gene A following perturbation of gene B
Measurement: gene expression by L1000 assay
arachidonate 5-lipoxygenase-activating protein. This gene encodes a protein which, with 5-lipoxygenase, is required for leukotriene synthesis. Leukotrienes are arachidonic acid metabolites which have been implicated in various types of inflammatory responses, including asthma, arthritis and psoriasis. This protein localizes to the plasma membrane. Inhibitors of its function impede translocation of 5-lipoxygenase from the cytoplasm to the cell membrane and inhibit 5-lipoxygenase activation. Alternatively spliced transcript variants encoding different isoforms have been identified for this gene. [provided by RefSeq, Feb 2011] (NCBI Entrez Gene Database, 241)
Link: https://ncbi.nlm.nih.gov/gene/241

Increased expression (250):
FGFR3, COPS7A, ADO, XPO7, FIS1, NEBL, WDR7, CXCL5, FABP7, S100P, HERPUD1, COG7, ENO2, MUC5B, LTF, SIK1, KYNU, KDM5D, BHLHE41, SLA, KRT6A, AKR1C2, FOSL2, ZNF318, AKR1C3,
SERPINB3, SSBP2, AUTS2, EIF1AY, PRPS1, TRIM29, TNFAIP3, SERPINB4, KRT13, SLC2A3, ALDH5A1, TGM2, SEPTIN9, IRS2, CAPNS1, SLC2A1, PKM, ITGB4, LCK, ABCG2, SRC, TCN1, GPM6B, PFKP, ALOX5AP,
HP, CH25H, PLCB1, PRKCA, KRT17, SH3BP4, PROM1, S100A9, ETHE1, SERPINB6, FOXG1, TYRP1, JPT2, SORL1, PMP2, CARMIL1, CSGALNACT1, PER2, PAN2, DSP, KIF3B, FKBP11, PTPRZ1, AKR1B10, TUBB2A,
SPOCK2, TNS3, S100A7, CLDN10, OGDHL, PIP5K1B, PNMA8A, UQCRC1, PI3, PRMT1, ZIC1, SPRED2, NOTCH3, TPX2, NKX2-1, TIMM17B, SETBP1, TGFBI, CTPS1, PLAUR, SLC22A4, COPA, SNRPB, HACD1, GMDS,
SMARCD2, SCGB1A1, ROGDI, CSE1L, NIPSNAP1, EYA2, RNPS1, CLCA2, ATXN1, GDI2, SORD, KAT7, PGAM1, WWOX, COBL, S100A12, LY6D, CYB561, SLC1A1, NKX3-1, AKR1C1, DHTKD1, MMP13, MYCL, ADAM12,
GRIA2, ACTA2, CST7, GPC4, SHTN1, ANXA6, RUVBL2, LIMK2, ETFB, TSKU, PLIN3, STXBP2, MTMR4, VWA8, FXYD3, APOLD1, BASP1, EPAS1, COPZ1, ADAMTS1, PLP1, LBH, COL7A1, FA2H, NDUFA9,
ATP5F1B, CORO1A, ACOT7, SERINC5, TPI1, KLK6, SERINC3, COG5, SLPI, TARBP1, SERPINI1, ALDH3B1, NQO1, RPS4Y1, NR4A3, PEF1, GSTP1, CPEB1, DRC9, BBOX1, POPDC3, PHB2, EIF6, YLPM1, ODC1,
BBS4, TADA2A, CDC20, UPK1B, MSRB1, PRF1, JADE2, FAM30A, ANOS1, MUC16, NKX2-2, PADI2, KLK11, DMXL1, CSTA, FAM107A, ANKRD13C-DT, CHI3L2, ENTPD1, STX1A, MED22, RFNG, PSMB8, CCL5, IRF6,
CNOT4, YWHAE, GZMB, PTCH1, PRPF8, CREM, PEX5, BPGM, RPS26, SLC23A2, TFEB, SOSTDC1, ZNF227, EIF3I, GPI, ADGRB3, LAMP3, BMAL2, RSL1D1, HDLBP, AQP3, FOXC1, DDX11, LYPD3, CHEK1,
UCHL1, CPS1, EGR2, RBKS, PLLP, DEFB1, MLF2, HMBS, TARP, KIT, TEAD4, KRT14, TRIB2, WNT5A, ERGIC3, PLCG2, PRKAG1, PRC1, LAGE3, RELB, GRWD1, AHNAK2, TBCD, PBX1, BCL3

Decreased expression (249):
LSM5, CXCL14, G0S2, CHAC1, CD36, DNAJA3, FABP4, PRKAR2B, ARHGAP29, CLEC2B, HS2ST1, PLIN1, CILP, PLAAT3, SGK1, PLIN2, ADIPOQ, HSPB1, PCP4, SCGB2A1, ADH1B, LAMP5, GEM, GNG11, CLIC5,
WSB1, EIF5, SCGB1D2, FRZB, LCP1, RTN2, S100A4, GSTM3, ADAM9, CCNG2, MT1E, BMP4, TMED5, TMEM70, KANK1, POLR2D, AMIGO2, MOB4, NOTCH2, CFD, TFPI2, PTGIS, C7, IL1R1, RND3,
TNNT1, TM7SF2, VTCN1, PLN, CPB1, TFPI, ANXA1, RNASE1, AOC3, DCPH1, SPP1, HSPB8, ASPN, TMEM158, ABCA8, SCGB2A2, LY96, LRRC17, SMURF2, CLDN3, CTH, FADS3, PLA2G2A, NPY1R, DPP4,
LXN, CRABP2, TCEAL9, ESR1, TSPO, STK10, HTR2B, F2RL1, RARRES2, PLEKHM1, TMEM126B, FILIP1L, ABHD3, LYZ, ADGRF5, NUDT9, EIF5A, APOD, EDN1, SNAI2, NNMT, H1-2, H2BC5, GBP1, GPX3,
DCK, RABGGTB, SRPX, SLC39A8, GULP1, CD40, BST2, ARMCX3, RHOBTB3, LYN, HBB, CCNA2, CIDEC, SCUBE2, LMO3, WTAP, ARMCX1, PELI1, ARNT2, CELF1, MERTK, MT1G, GGH, PDLIM3, XIC,
LIMS1, AMOTL2, CIDEA, GBE1, DKK1, CCND2, ALDH3A2, UCP2, AREG, KRT23, CAVIN2, ARID4A, CGRRF1, FAM13B, CPE, RAP2B, ADM, SCAF4, LRP8, TARDBP, CNIH1, GLRX2, YES1, DYNLL1, OAT,
CNN3, MMD, RNF115, TBC1D9, PLA1A, COL10A1, MGLL, SORBS1, CTSD, SLC25A24, MT1HL1, CITED2, SLC43A3, RPS27L, MATN2, TSPAN12, TMT1A, ENPP1, CFI, COMP, ACTR3, SST, HOXC6, FSTL1, MT1H,
TMEM165, FZD6, ECM1, PHACTR2, NMU, HOXB2, EVI2A, CDV3, HMGN3, CCND1, HEXB, IGF1, THBS4, ACSL5, ENO3, RUFY3, ENY2, GUSB, PPARG, SEC23A, SNAP23, SFRP4, GATA2, ARMCX2, RGS16,
SUCO, FHL1, NRGN, IFI6, LGALS13, RRS1, SPTSSA, CCL2, BEX3, PCK1, PLS3, APOC1, HAUS3, TCF21, COL3A1, TSPAN13, MKNK2, DCN, CHI3L1, NECTIN3, PTP4A3, ATP5F1E, PSMA1, ZBED5, PNN,
P3H2, MICB, SERPING1, CREB1, COL14A1, HHEX, ISYNA1, PLEKHF2, SIKE1, DEGS1, MCAM, HOXB6, CDK8, ANGPTL2, DDX3X, ZFPM2, AGPAT5, TPD52L1, PDE2A, H2BC12, ERBIN, DES, SLCO3A1, MT1F
